Gene set: BRD-A15079084_phorbol-12-myristate-13-acetate (PMA)_HCT116_6.0_h_10.0_um
Species: Homo sapiens
Database: Harmonizome dataset LINCS L1000 CMAP Signatures of Differentially Expressed Genes for Small Molecules
Set type: small molecule perturbation
Association: gene-small molecule associations by differential expression of gene following small molecule perturbation
Measurement: gene expression by L1000 assay

Increased expression (81):
KRT6A, MANF, PTN, S100A2, CALML3, CD53, UBE2J1, RELB, CD9, ITGAV, PLPP3, S100A7, GRB7, S100A9, MBP, RGCC, TFAP2A, LRRC15, RIN2, HERPUD1, FAS, CA2, SFN, KRT14, FOSL1,
CD24, LMO4, SDC4, 1060P11.3, HSPA13, MAPKAPK2, KRT17, RPL10, KRT16, ADAMDEC1, CA1, TNFAIP6, KRT6B, HOPX, VEGFA, CXCL13, S100A8, FERMT2, S100A14, FGFBP1, SPRR1B, PRKX, NFKBIA, XIST, CHST15,
KRT5, EGFR, ELL2, CXCL14, BTG3, TPBG, CIAO3, DDIT4, SLC1A3, CGRRF1, EMP1, BCL2A1, LTBP1, DSG3, VPS72, PI3, TNIP1, FAM30A, MCL1, CA12, TACSTD2, F2RL1, GBP1, SOX9, FBN2,
TNFAIP3, PHLDA1, CHI3L1, ANPEP, HTRA1, NRIP1

Decreased expression (75):
- ADAMTS1 (ADAM metallopeptidase with thrombospondin type 1 motif 1)
- ADGRL1 (adhesion G protein-coupled receptor L1)
- ALDH1A2 (aldehyde dehydrogenase 1 family member A2)
- ALDH9A1 (aldehyde dehydrogenase 9 family member A1)
- ALOX5 (arachidonate 5-lipoxygenase)
- AZGP1 (alpha-2-glycoprotein 1, zinc-binding)
- CALML4 (calmodulin like 4)
- CASP6 (caspase 6)
- CD40 (CD40 molecule)
- CDCA4 (cell division cycle associated 4)
- CYBA (cytochrome b-245 alpha chain)
- CYP26B1 (cytochrome P450 family 26 subfamily B member 1)
- DCK (deoxycytidine kinase)
- DDX3Y (DEAD-box helicase 3 Y-linked)
- DEPTOR (DEP domain containing MTOR interacting protein)
- DLK1 (delta like non-canonical Notch ligand 1)
- DNAJB1 (DnaJ heat shock protein family (Hsp40) member B1)
- DNAJB4 (DnaJ heat shock protein family (Hsp40) member B4)
- DNAJC12 (DnaJ heat shock protein family (Hsp40) member C12)
- DPYSL2 (dihydropyrimidinase like 2)
- EIF5A (eukaryotic translation initiation factor 5A)
- EPHX1 (epoxide hydrolase 1)
- ETV5 (ETS variant transcription factor 5)
- FASTKD5 (FASTK mitochondrial RNA regulator 5)
- FDFT1 (farnesyl-diphosphate farnesyltransferase 1)
- GALC (galactosylceramidase)
- GDF15 (growth differentiation factor 15)
- GNPTAB (N-acetylglucosamine-1-phosphate transferase subunits alpha and beta)
- GNS (glucosamine (N-acetyl)-6-sulfatase)
- GPX4 (glutathione peroxidase 4)
- GULP1 (GULP PTB domain containing engulfment adaptor 1)
- HERC2 (HECT and RLD domain containing E3 ubiquitin protein ligase 2)
- HLA-DQA1 (major histocompatibility complex, class II, DQ alpha 1)
- HLA-DQB1 (major histocompatibility complex, class II, DQ beta 1)
- HTATIP2 (HIV-1 Tat interactive protein 2)
- ICMT (isoprenylcysteine carboxyl methyltransferase)
- ID2 (inhibitor of DNA binding 2)
- IDH1 (isocitrate dehydrogenase (NADP(+)) 1)
- IRS2 (insulin receptor substrate 2)
- ISYNA1 (inositol-3-phosphate synthase 1)
- ITGB5 (integrin subunit beta 5)
- ITM2A (integral membrane protein 2A)
- KDM5D (lysine demethylase 5D)
- LEPR (leptin receptor)
- LGALS3BP (galectin 3 binding protein)
- LXN (latexin)
- LYZ (lysozyme)
- MAF (MAF bZIP transcription factor)
- MCAM (melanoma cell adhesion molecule)
- MYH11 (myosin heavy chain 11)
- NQO1 (NAD(P)H quinone dehydrogenase 1)
- NR2F2 (nuclear receptor subfamily 2 group F member 2)
- OAT (ornithine aminotransferase)
- PLAAT4 (phospholipase A and acyltransferase 4)
- PLCB4 (phospholipase C beta 4)
- PPM1H (protein phosphatase, Mg2+/Mn2+ dependent 1H)
- PRKAR2B (protein kinase cAMP-dependent type II regulatory subunit beta)
- PROM1 (prominin 1)
- PTGER4 (prostaglandin E receptor 4)
- PTGS1 (prostaglandin-endoperoxide synthase 1)
- QPCT (glutaminyl-peptide cyclotransferase)
- RAB40B (RAB40B, member RAS oncogene family)
- RNF128 (ring finger protein 128)
- RNH1 (ribonuclease/angiogenin inhibitor 1)
- RPS4Y1 (ribosomal protein S4 Y-linked 1)
- STMN1 (stathmin 1)
- TCN1 (transcobalamin 1)
- TENT5A (terminal nucleotidyltransferase 5A)
- TFPI2 (tissue factor pathway inhibitor 2)
- THSD7A (thrombospondin type 1 domain containing 7A)
- TNNT1 (troponin T1, slow skeletal type)
- TOMM70 (translocase of outer mitochondrial membrane 70)
- TPPP3 (tubulin polymerization promoting protein family member 3)
- UCP2 (uncoupling protein 2)
- ZMYND8 (zinc finger MYND-type containing 8)
